Organism: Homo sapiens
Source: ChEA3 benchmark signatures
Content: genes that go up after a single transcription factor is knocked out, knocked down or overexpressed (GEO study)

Genes (553):
ISYNA1, G3BP1, GSPT1, HLA-C, CSE1L, HMGA1, PABPC1, H2AX, FTH1, ILF3, PRRC2C, HNRNPM, MCM3, TUBA1A, NOP56, RPL35, TUBB2A, SREBF2, RPS3, MMP14, PKN1, S100A10, UBR4, MCL1, DNMT1,
EEF1D, DCTN1, ITM2B, TUBB6, HMGCR, EIF5A, GNAS, TEAD4, KDM1A, CAP1, FZD7, LRRK1, RPS18, FLNA, XPO6, CLIC1, NIBAN2, EIF3M, PKM, HNRNPK, HIF1A, CBR1, GALNT2, RNASE12, UCHL1,
MT-ND4, PXDN, GDI2, CCT2, CYP51A1, AP2M1, ITGB1, TNFRSF21, ST14, DAZAP1, TUBA1C, RPL18A, SYNCRIP, IGFBP4, PLD3, TP53I11, SEPTIN9, KIF26A, DDX5, MCM6, ASCC3, BAX, DPPA4, MT-ND1, HDLBP,
GSTP1, RPS14, FKBP4, NHERF1, CNN2, DDX21, MLEC, CNDP2, RAB15, VOPP1, SEPTIN6, ANXA5, PRKX, IGF2BP1, NASP, EIF2AK4, AEN, FBLIM1, PSMD3, ARID3B, BSG, EIF4EBP2, GCN1, CRMP1, SPINT2,
NGFR, DNMT3A, SELENOW, UBB, FAT1, SLC2A1, CSRP1, PDIA4, DAG1, TFRC, MT-ND4L, LPCAT1, NUCLEOLIN, EIF5, ADD2, MDM2, SEC61A1, CCT3, SLC39A1, FUS, EI24, MT-CO2, TUBB3, LDHB, RPN2,
DSG2, IDH1, SPRY4, XRCC6, TPT1, RPS4X, AGRN, PEA15, MYL9, PSMD2, IL17RD, RPS26, GSE1, ABHD12B, EXTL3, ARHGAP23, DNAJA1, PLS3, SLC3A2, EPN1, RBM4, COL18A1, UBR5, TUBB4B, PEG10,
NT5DC2, IPO5, SDC1, MT-CYB, HUWE1, TUFM, RPS24, LOC102724560, PPM1G, AP2B1, WDR1, HHLA1, NLGN4X, JARID2, HSP90AB1, INPP5F, EPS8L2, NLN, GPX1, DIDO1, ATP5F1A, RPSA, RPL9, HSPD1, PDIA6,
LIN28A, UQCRH, THY1, C1QBP, HMGB1, ADH5, RPS19, EIF1AX, DDB1, NACC1, HNRNPF, UBA1, ENSA, ARHGDIA, ETV4, APP, RPS9, EZR, PRPF19, TBC1D16, TEX10, OAZ1, TLN1, SLC25A5, LMNB2,
KDR, PLEC, HAS3, MT-ATP6, COL5A2, RTN4, MCM4, MVD, RAB34, PPIB, NAP1L4, RPS27L, GJA1, HSP90B1, MT-CO1, SMARCC1, PCNA, TPM2, YBX1, ELOVL6, MT-ND3, SNRPB, SRP9, PTMA, YWHAE,
PFN1, HNRNPU, NREP, ENO1, MSN, COL1A1, DYNC1H1, SPARC, G3BP2, YKT6, HMGCS1, JPT2, YBX3, PSME4, GABRP, SLC6A4, CALR, MYH9, HELLS, ITGB5, PABPC4, WNK1, HSPA5, TNPO1, CALM3,
NES, EIF4H, PSAT1, GOT2, ILF2, P4HB, PLXNB1, PSMB5, ANXA2, CALD1, AHCY, APOE, EIF3C, ZYX, PTBP1, SERF2, SERBP1, ACLY, MYBL2, MT-CO3, MATR3, FDPS, MRFAP1, HYOU1, RPLP0,
NAA50, RCC2, POU5F1, FSCN1, PEBP1, MGST1, GPC4, KDM2B, TLE5, EEF2, UBE2O, CCN2, CALB1, MYL6, ATP2A2, VCAN, BZW1, SMPD4, TPM3, FDFT1, HSP90AA1, NPM1, MAP4K4, TOP2A, RACK1,
HOOK1, FBLN1, SULF2, SMG5, YWHAG, CDKN1A, YWHAQ, U2AF2, CD24, HMGN2, SPTBN1, TMSB10, RPL13A, PPP1R14B, SHC1, ATXN3, HNRNPA0, PGD, CTNND1, HNRNPAB, PSMD11, COL7A1, SLC7A5, LMNB1, XRN2,
COL4A1, PSME3, GPM6B, COTL1, DHX9, TUBA1B, TCOF1, PGRMC1, GATAD2A, SLC39A14, RPL27, TAF15, SMARCA4, FKBP1A, NSD1, HMGN1, H2AZ1, LAPTM4B, MT-ND2, DIAPH1, ATP1A1, PIM2, ALDH7A1, MYBBP1A, AKR1B1,
MARCKSL1, MTATP6P1, EIF4A1, PTGES3, CASP3, DBN1, CLUH, GLDC, FDXR, EIF4G1, SERPINE1, CYP2S1, DHCR7, FN1, RANGAP1, SFPQ, FABP5P11, VASP, CCAR2, SEPHS1, SKP1, VCL, HMGA2, JPT1, FAM157A,
SRSF1, DST, CCT5, FADS2, CDH2, TXNRD1, APEX1, RPS17, ERBB2, ARF3, PHLDA3, PFAS, CTNNA1, ANOS1, VCP, LSR, RPL15, MDN1, XPO1, MCM5, IGF2R, AMOTL1, PRPF8, TRIM28, CALM1,
ACTG1, RPL41, TMED2, RAPGEF1, ATP5F1B, USO1, LARP1, TXN, CTBP2, MT-ND5, EEF1B2, RPS2, NQO1, STARD7, PARP1, ACACA, SPATS2L, STMN3, H3-3A, RPS5, PHB1, RPL7, PDZD4, CTNNB1, COL1A2,
PAICS, CCT7, GPR176, PCSK9, RPL11, RPL10A, ARPC2, TXNDC5, HNRNPA2B1, ACTB, SQLE, DNMT3B, PRMT5, SHISA5, TRAF4, EPHB4, USP7, DLG5, CFL1, LASP1, LDLR, USP22, ENAH, PRMT1, ZFP42,
SFRP2, GID8, POLR2A, BEX3, EEF1G, TUBB2B, CTSD, IQGAP1, PDIA3, TAL1, SF3A1, UBAP2L, GABRB3, MTHFD1, GNA12, SEMA6A, HCFC1, HSPA4, AZIN1, KDM6A, ALPL, TPM4, MCM7, RBPJ, TAGLN,
NECTIN1, L1TD1, PRKDC, NOTCH3, HSPH1, TMEM132B, TOP1, RRM2, FAT3, SRSF2, ANKRD33B, PPP1CC, PLCB3, PPIA, ADAR, PA2G4, NCLN, TLE1, DHCR24, SOAT2, ACTN4, FLNC, LYPLA2, SLC22A23, PRDX1,
SKIL, EIF4G2, SERPINH1, RPL8, HSPA9, CLN8, MLF2, KRT18, RPS20, KRT8, MAP1B, GTF3C1, RPS6, HNRNPD, BCAR1, DPYSL3, MYH10, SLC1A5, DDOST, CD81, ACTN1, CHD4, RPL19, RPS10, YWHAZ,
SPTAN1, RANBP1, SLC22A5, RAN, HNRNPL, GAPDH, TTYH3, RPLP1, APLP2, KPNB1, LSS, SET, HSPA8, GAL, MACF1, PPP1CA, FTL, HNRNPC, DYNLL2, CLDN6, RPL6, ZSCAN10, MID1, YWHAB, TMBIM6,
FLNB, DSTN, CAND1

Experiment: TAL1 OE HESC HUMAN GSE57395 RNASEQ UP
